Organism: Homo sapiens
Source: Enrichr library LINCS L1000 Chem Pert
Set type: genes differentially expressed after treatment with a drug or compound
Resource: https://clue.io/

Up-regulated or higher (37):
- CYP1A2 (cytochrome P450 family 1 subfamily A member 2)
- CEP76 (centrosomal protein 76)
- ALDH1L1 (aldehyde dehydrogenase 1 family member L1)
- IGHM (immunoglobulin heavy constant mu)
- TAPBPL (TAP binding protein like)
- NR0B2 (nuclear receptor subfamily 0 group B member 2)
- IL22RA1 (interleukin 22 receptor subunit alpha 1)
- NR0B1 (nuclear receptor subfamily 0 group B member 1)
- EPOR (erythropoietin receptor)
- KDM4A (lysine demethylase 4A)
- AURKA (aurora kinase A)
- DYRK2 (dual specificity tyrosine phosphorylation regulated kinase 2)
- GPR65 (G protein-coupled receptor 65)
- CAD (carbamoyl-phosphate synthetase 2, aspartate transcarbamylase, and dihydroorotase)
- APOOL (apolipoprotein O like)
- JADE2 (jade family PHD finger 2)
- NPAS2 (neuronal PAS domain protein 2)
- SLC22A1 (solute carrier family 22 member 1)
- ZNF148 (zinc finger protein 148)
- SRC (SRC proto-oncogene, non-receptor tyrosine kinase)
- KCNAB1 (potassium voltage-gated channel subfamily A regulatory beta subunit 1)
- ATP8B2 (ATPase phospholipid transporting 8B2)
- WDR7 (WD repeat domain 7)
- CPD (carboxypeptidase D)
- CYP51A1 (cytochrome P450 family 51 subfamily A member 1)
- FBXO9 (F-box protein 9)
- TCP11L1 (t-complex 11 like 1)
- ADH5 (alcohol dehydrogenase 5 (class III), chi polypeptide)
- PPIA (peptidylprolyl isomerase A)
- DCAF11 (DDB1 and CUL4 associated factor 11)
- NOSIP (nitric oxide synthase interacting protein)
- ATXN2L (ataxin 2 like)
- DKFZP434A062 (uncharacterized LOC26102)
- PPFIBP2 (PPFIB scaffold protein 2)
- DR1 (down-regulator of transcription 1)
- C1orf35 (chromosome 1 open reading frame 35)
- PKLR (pyruvate kinase L/R)

Down-regulated or lower (23):
ARPC4 ATP2A3 PKP3 C2 LHCGR AHCYL2 IFNA2 ANKRA2 ANGPTL2 MELK CENPM MTCL1 GPAA1 CYP2A7 EPB41L2 BHMT2 LPGAT1 CHRNB1 CRB1 DRAM1 PRKAR1B ACTL8 CYB5B

Set: CPC014 PC3 6H-BRD-K72703948-10.0
